Organism: Homo sapiens
Source: Enrichr library LINCS L1000 Chem Pert
Set type: genes differentially expressed after treatment with a drug or compound
Resource: https://clue.io/

Up-regulated or higher (52):
- CLCNKB (chloride voltage-gated channel Kb)
- CDK18 (cyclin dependent kinase 18)
- FSD1 (fibronectin type III and SPRY domain containing 1)
- PRPF18 (pre-mRNA processing factor 18)
- PPIB (peptidylprolyl isomerase B)
- LHCGR (luteinizing hormone/choriogonadotropin receptor)
- NFYA (nuclear transcription factor Y subunit alpha)
- AP2S1 (adaptor related protein complex 2 subunit sigma 1)
- REEP4 (receptor accessory protein 4)
- LAMC3 (laminin subunit gamma 3)
- ITGA4 (integrin subunit alpha 4)
- CNPY3 (canopy FGF signaling regulator 3)
- PTPN13 (protein tyrosine phosphatase non-receptor type 13)
- IQCH (IQ motif containing H)
- IL6ST (interleukin 6 cytokine family signal transducer)
- PPID (peptidylprolyl isomerase D)
- PRR14L (proline rich 14 like)
- IMPDH1 (inosine monophosphate dehydrogenase 1)
- PGAM1 (phosphoglycerate mutase 1)
- RPA1 (replication protein A1)
- INO80B (INO80 complex subunit B)
- OSBPL7 (oxysterol binding protein like 7)
- ATP2B2 (ATPase plasma membrane Ca2+ transporting 2)
- ATP6V0A1 (ATPase H+ transporting V0 subunit a1)
- POU4F3 (POU class 4 homeobox 3)
- ZNF329 (zinc finger protein 329)
- PSD4 (pleckstrin and Sec7 domain containing 4)
- CYP3A43 (cytochrome P450 family 3 subfamily A member 43)
- PODNL1 (podocan like 1)
- OGT (O-linked N-acetylglucosamine (GlcNAc) transferase)
- CHRNA2 (cholinergic receptor nicotinic alpha 2 subunit)
- ITCH (itchy E3 ubiquitin protein ligase)
- NPHS1 (NPHS1 adhesion molecule, nephrin)
- ALDH3A2 (aldehyde dehydrogenase 3 family member A2)
- AAGAB (alpha and gamma adaptin binding protein)
- NPHS2 (NPHS2 stomatin family member, podocin)
- NPEPL1 (aminopeptidase like 1)
- ATP2A3 (ATPase sarcoplasmic/endoplasmic reticulum Ca2+ transporting 3)
- KRT5 (keratin 5)
- PRNP (prion protein (Kanno blood group))
- HUS1 (HUS1 checkpoint clamp component)
- TGM1 (transglutaminase 1)
- ATP6V0A2 (ATPase H+ transporting V0 subunit a2)
- TNFRSF25 (TNF receptor superfamily member 25)
- CNPY2 (canopy FGF signaling regulator 2)
- ZFAND5 (zinc finger AN1-type containing 5)
- MACF1 (microtubule actin crosslinking factor 1)
- ATP6V1C1 (ATPase H+ transporting V1 subunit C1)
- ANK2 (ankyrin 2)
- NPRL3 (NPR3 like, GATOR1 complex subunit)
- RPL23AP7 (ribosomal protein L23a pseudogene 7)
- DBP (D-box binding PAR bZIP transcription factor)

Down-regulated or lower (32):
ACSBG1 ACSL1 ACTL8 AMPD3 APC2 APOC1 ARFIP2 ATP5MJ B4GALT7 BLOC1S1 BNC2 CACNB1 CAV1 DFFB DPT DPYD DUSP26 EHD1 EPS8L2 ESRRA FXYD7 GATA1 GOLGB1 GSTZ1 HHEX
HNRNPH2 HS6ST1 IARS2 RAD9A STEAP1B TMA16 ZNF821

Gene list: CPC004 HCC515 6H-benzopurpurin (b)-10.0
